LJP005 HCC515 24H-pelitinib-0.04
Homo sapiens, Enrichr library LINCS L1000 Chem Pert

Set type: genes differentially expressed after treatment with a drug or compound
Resource: https://clue.io/

Up-regulated or higher (73):
- AARS1 (alanyl-tRNA synthetase 1)
- ACTA2 (actin alpha 2, smooth muscle)
- ADH1B (alcohol dehydrogenase 1B (class I), beta polypeptide)
- ADIRF (adipogenesis regulatory factor)
- AGR2 (anterior gradient 2, protein disulphide isomerase family member)
- AKR1C1 (aldo-keto reductase family 1 member C1)
- AKR1C2 (aldo-keto reductase family 1 member C2)
- ALDH3B1 (aldehyde dehydrogenase 3 family member B1)
- ASCL1 (achaete-scute family bHLH transcription factor 1)
- ASNS (asparagine synthetase (glutamine-hydrolyzing))
- ASS1 (argininosuccinate synthase 1)
- BST2 (bone marrow stromal cell antigen 2)
- CAPN1 (calpain 1)
- CCDC92 (coiled-coil domain containing 92)
- CCL4 (C-C motif chemokine ligand 4)
- CCNB1IP1 (cyclin B1 interacting protein 1)
- CCNG2 (cyclin G2)
- CD14 (CD14 molecule)
- CD99 (CD99 molecule (Xg blood group))
- CFB (complement factor B)
- CFD (complement factor D)
- COL11A1 (collagen type XI alpha 1 chain)
- COMP (cartilage oligomeric matrix protein)
- CTBS (chitobiase)
- CYP1A1 (cytochrome P450 family 1 subfamily A member 1)
- CYP1B1 (cytochrome P450 family 1 subfamily B member 1)
- DDIT3 (DNA damage inducible transcript 3)
- DHRS3 (dehydrogenase/reductase 3)
- DMAC2L (distal membrane arm assembly component 2 like)
- EIF4B (eukaryotic translation initiation factor 4B)
- EPAS1 (endothelial PAS domain protein 1)
- ERAP2 (endoplasmic reticulum aminopeptidase 2)
- FMO2 (flavin containing dimethylaniline monoxygenase 2)
- GATA3 (GATA binding protein 3)
- GFOD1 (Gfo/Idh/MocA-like oxidoreductase domain containing 1)
- GPATCH8 (G-patch domain containing 8)
- H2AC6 (H2A clustered histone 6)
- HBB (hemoglobin subunit beta)
- HCAR3 (hydroxycarboxylic acid receptor 3)
- HMOX1 (heme oxygenase 1)
- IFITM1 (interferon induced transmembrane protein 1)
- KRT7 (keratin 7)
- LTBP1 (latent transforming growth factor beta binding protein 1)
- MARCHF8 (membrane associated ring-CH-type finger 8)
- MUC1 (mucin 1, cell surface associated)
- MUC4 (mucin 4, cell surface associated)
- MXRA5 (matrix remodeling associated 5)
- MYCN (MYCN proto-oncogene, bHLH transcription factor)
- MYLK (myosin light chain kinase)
- NUPR1 (nuclear protein 1, transcriptional regulator)
- OLFML3 (olfactomedin like 3)
- PLAAT3 (phospholipase A and acyltransferase 3)
- PLAAT4 (phospholipase A and acyltransferase 4)
- POLR1D (RNA polymerase I and III subunit D)
- PPARG (peroxisome proliferator activated receptor gamma)
- PTGES (prostaglandin E synthase)
- QPRT (quinolinate phosphoribosyltransferase)
- RARRES1 (retinoic acid receptor responder 1)
- S100P (S100 calcium binding protein P)
- SCD (stearoyl-CoA desaturase)
- SCNN1A (sodium channel epithelial 1 subunit alpha)
- SH3YL1 (SH3 and SYLF domain containing 1)
- SLC16A5 (solute carrier family 16 member 5)
- SLC38A1 (solute carrier family 38 member 1)
- SNHG32 (small nucleolar RNA host gene 32)
- SVEP1 (sushi, von Willebrand factor type A, EGF and pentraxin domain containing 1)
- SYBU (syntabulin)
- TGFBR3 (transforming growth factor beta receptor 3)
- TKT (transketolase)
- TNFAIP2 (TNF alpha induced protein 2)
- TSC22D3 (TSC22 domain family member 3)
- UGDH (UDP-glucose 6-dehydrogenase)
- VDAC1 (voltage dependent anion channel 1)

Down-regulated or lower (85):
ADRB2, ANP32E, ASF1B, ASPM, ATAD2, BIRC5, CA2, CCNA2, CCND1, CD44, CDC25A, CDC6, CDK1, CENPU, CKS2, COL1A2, COL3A1, CSE1L, CYCS, DDAH1, DTL, DUSP6, EEF1A2, EIF5A, ENO2,
FABP7, FANCI, FEN1, FGFR3, FHL1, FOSL1, GAL, GINS2, HNRNPAB, HOPX, IER3, IGFBP3, IL13RA2, IMPA2, KIF14, KPNA2, KRT6B, LUM, MAD2L1, MCM4, MCM5, MMP7, MT1F, MYBL1, MYBPC1,
NCAPG, NDC80, NEB, NEFL, NMU, NRIP3, NUSAP1, PDE4B, PDLIM3, PHLDA1, PHLDA2, PLCB3, PRC1, PTPRZ1, RFC2, RGS5, RRM2, S100A2, SGK1, SLC16A1, SLCO4A1, SLN, SMC2, SOX9, TBC1D4,
TMPO, TRIP13, TUBA4A, TUBB3, TUBB4B, TYMS, VNN1, WEE1, YKT6, ZWINT
